# Choroid Plexus Gene Markers PMID17151600

Organism: Mus musculus
Source: Enrichr library HDSigDB Mouse 2021
Set type: gene signatures collected for Huntington's disease research
Resource: https://www.hdinhd.org/

Genes (98):
- Ccnd3 (cyclin D3)
- Pltp (phospholipid transfer protein)
- Cfhr4 (complement factor H-related 4)
- Mxra8 (matrix-remodelling associated 8)
- Msx1 (msh homeobox 1)
- Pgpep1 (pyroglutamyl-peptidase I)
- Pbxip1 (pre B cell leukemia transcription factor interacting protein 1)
- Ezr (ezrin)
- Rbp1 (retinol binding protein 1, cellular)
- Slc4a5 (solute carrier family 4, sodium bicarbonate cotransporter, member 5)
- Efs (embryonal Fyn-associated substrate)
- Acad8 (acyl-Coenzyme A dehydrogenase family, member 8)
- Tpsb2 (tryptase beta 2)
- Fancm (Fanconi anemia, complementation group M)
- Stra6 (stimulated by retinoic acid gene 6)
- Syne2 (spectrin repeat containing, nuclear envelope 2)
- Steap1 (six transmembrane epithelial antigen of the prostate 1)
- Spata17 (spermatogenesis associated 17)
- Col9a3 (collagen, type IX, alpha 3)
- Mgp (matrix Gla protein)
- Vwa3a (von Willebrand factor A domain containing 3A)
- Cped1 (cadherin-like and PC-esterase domain containing 1)
- Slc24a5 (solute carrier family 24, member 5)
- Cpq (carboxypeptidase Q)
- Steap2 (six transmembrane epithelial antigen of prostate 2)
- Notch2 (notch 2)
- Cldn1 (claudin 1)
- Txnip (thioredoxin interacting protein)
- Nxn (nucleoredoxin)
- Fxyd1 (FXYD domain-containing ion transport regulator 1)
- Kdr (kinase insert domain protein receptor)
- Inmt (indolethylamine N-methyltransferase)
- Nek11 (NIMA (never in mitosis gene a)-related expressed kinase 11)
- Slc39a12 (solute carrier family 39 (zinc transporter), member 12)
- Slc26a11 (solute carrier family 26, member 11)
- Ttc21a (tetratricopeptide repeat domain 21A)
- St6galnac2 (ST6 (alpha-N-acetyl-neuraminyl-2,3-beta-galactosyl-1,3)-N-acetylgalactosaminide alpha-2,6-sialyltransferase 2)
- Sostdc1 (sclerostin domain containing 1)
- Cfap44 (cilia and flagella associated protein 44)
- Nid2 (nidogen 2)
- Ctsc (cathepsin C)
- Tbc1d9 (TBC1 domain family, member 9)
- Dnali1 (dynein, axonemal, light intermediate polypeptide 1)
- Gc (vitamin D binding protein)
- Tmem72 (transmembrane protein 72)
- Cldn2 (claudin 2)
- Acaa2 (acetyl-CoA acyltransferase 2)
- Klhdc7a (kelch domain containing 7A)
- Abca4 (ATP-binding cassette, sub-family A member 4)
- F13a1 (coagulation factor XIII, A1 subunit)
- Dusp22 (dual specificity phosphatase 22)
- Fzd4 (frizzled class receptor 4)
- Wfdc2 (WAP four-disulfide core domain 2)
- Kif9 (kinesin family member 9)
- Tgfbi (transforming growth factor, beta induced)
- Sgms2 (sphingomyelin synthase 2)
- Ephx1 (epoxide hydrolase 1, microsomal)
- Lrp10 (low-density lipoprotein receptor-related protein 10)
- Card9 (caspase recruitment domain family, member 9)
- Fads1 (fatty acid desaturase 1)
- Pcolce2 (procollagen C-endopeptidase enhancer 2)
- Csrp2 (cysteine and glycine-rich protein 2)
- Tmem237 (transmembrane protein 237)
- Ace (angiotensin I converting enzyme)
- Kcne2 (potassium voltage-gated channel, Isk-related subfamily, gene 2)
- Itgb5 (integrin beta 5)
- F5 (coagulation factor V)
- Cab39l (calcium binding protein 39-like)
- Elovl7 (ELOVL fatty acid elongase 7)
- Spint2 (serine protease inhibitor, Kunitz type 2)
- Col8a2 (collagen, type VIII, alpha 2)
- Perp (PERP, TP53 apoptosis effector)
- Lgals3bp (lectin, galactoside-binding, soluble, 3 binding protein)
- Trpv4 (transient receptor potential cation channel, subfamily V, member 4)
- Prlr (prolactin receptor)
- Lbp (lipopolysaccharide binding protein)
- Ggh (gamma-glutamyl hydrolase)
- Tcn2 (transcobalamin 2)
- Slco1c1 (solute carrier organic anion transporter family, member 1c1)
- Lum (lumican)
- Prr32 (proline rich 32)
- Pcolce (procollagen C-endopeptidase enhancer protein)
- Kl (klotho)
- Calml4 (calmodulin-like 4)
- Ecrg4 (ECRG4 augurin precursor)
- Col8a1 (collagen, type VIII, alpha 1)
- Ttr (transthyretin)
- Cdh3 (cadherin 3)
- Acacb (acetyl-Coenzyme A carboxylase beta)
- Myo7a (myosin VIIA)
- Rsph9 (radial spoke head 9 homolog (Chlamydomonas))
- Tmprss11a (transmembrane protease, serine 11a)
- Hemk1 (HemK methyltransferase family member 1)
- Otx2 (orthodenticle homeobox 2)
- Folr1 (folate receptor alpha)
- Fhad1 (forkhead-associated phosphopeptide binding domain 1)
- Lepr (leptin receptor)
- Sulf1 (sulfatase 1)

Study: PMID:17151600
